Gene list: BA-15-VE07_0.1uM
Species: Homo sapiens
Database: Harmonizome dataset NIBR DRUG-seq U2OS MoA Box Gene Expression Profiles
Description: Dose=0.1uM, SB 216763, Glycogen Synthase Kinase 3 (GSK-3) Inhibitors targeting GSK3A (Novartis, 176158)
Link: https://pubchem.ncbi.nlm.nih.gov/compound/176158
Set type: drug perturbation
Association: gene-drug perturbation associations by differential expression of gene following drug perturbation
Measurement: gene expression by RNA-seq

Increased expression (5):
- HBA2 (hemoglobin subunit alpha 2)
- PHACTR1 (phosphatase and actin regulator 1)
- RPL37A (ribosomal protein L37a)
- CLU (clusterin)
- EFCAB12 (EF-hand calcium binding domain 12)

Decreased expression (38):
RPS27A, RAI1, NIPSNAP2, TIMMDC1, PTPN9, SRSF11, RPS8, STMN1, RPS17, KMT2B, RPS4X, VHL, LAPTM4A, MASTL, TENM2, C17orf58, TADA2B, RPS23, RPL9, CDK12, CNTNAP1, LAP3, RPS3A, TRIM21, SPAG4,
NDUFB2, PGK1, JPT1, MAIP1, TMEM98, ATG5, RPL11, SERPINB6, CAP1, RPL30, PLIN2, RPS12, YY1
